Set: 3hr papaverine
Species: Rattus norvegicus
Database: Enrichr library TG GATES 2020
Set type: genes differentially expressed in rat or human cells and tissues after a compound
Resource: https://toxico.nibiohn.go.jp/english/

Genes (140):
Acer2, Acsm2, Adora2b, Akap8l, Akr1d1, Alas1, ALDR5, Ankrd33b, Por, Atosa, Baiap2l1, Bcl2l11, C11h21orf91, C15h14orf93, C18h18orf54, Ccnl2, Cdk2ap2, Cdkl4, Cdkl5, Chd1l, Clip2, Cmc1, Cpt1a, Crym, Ctsl,
Cxcl13, Cyp26a1, Cyp4b1, Dido1, Dmxl1, Dusp6, Edc3, Egr1, Enc1, Fam13a, Fam20c, Fasn, Fastkd5, Fbxo27, Fgl2, Fnip1, Foxo3, Frzb, Fzd4, Gadd45b, Ggt5, GM38431, Hes1, Homer1, Hyls1,
Igfbp1, Il6r, Il6st, Inhba, Ints6, Ip6k2, Itga5, Itgae, Klf9, Klhl42, Kremen1, Ldlr, Lepr, Lmcd1, LOC102546572, Lpin1, Lrrn4, Lss, Lyst, Map2k6, Mid1ip1, Mlxipl, Morn1, Mt2, Mtap,
Mtmr7, Myorg, N4bp2l1, Nampt, Nav2, Nceh1, Nfe2l2, Nr0b2, Nr1d1, Olr59, Onecut2, Otub2, Pabpn1, Pard3, Pcsk9, Pde4b, Pdzrn3, Per2, Plxna2, Ppard, Ppp1r10, Prkab1, Procr, Proser2, Psph,
Ptpdc1, Purg, Pxmp4, Rab30, Rapgef4, Rapgef5, Rarb, Rasd1, Rell1, Rgs4, Ripk4, Rsrp1, RT1-CE16, Rt1-ec2, RT1-T24-4, Rtn4rl1, Rtp3, Sdc4, Sgk1, Sh3bp5, Slc22a5, Slc25a15, Slc25a32, Slc34a2, Slc35c2,
Snx10, Snx8, Spag9, Sybu, Thoc5, Tmem86a, Tom1l2, Traf6, Trib1, Trim47, Tsku, Tuba4a, Ugt2b, Vbp1, Vnn1
